Organism: Homo sapiens
Source: Harmonizome dataset Tahoe Therapeutics Tahoe 100M Perturbation Atlas
Set type: drug perturbation
Association: gene-drug perturbation associations by differential expression of gene following drug perturbation
Measurement: gene expression by RNA-seq

Increased expression (100):
HSP90AA1, LMO7, AKAP13, ITGA2, ASPH, ZNF292, DIAPH1, SMAD3, SYNE2, HSPH1, MACC1, PHF3, EPS8, N4BP2L2, MAP3K5, UBR2, MAN1A1, LCN2, C6orf132, LRCH1, FAT1, XDH, ABHD2, B4GALT5, ELF3,
PTBP3, SPTBN1, FNIP1, PDZD8, TSC22D1, HS2ST1, UBC, DSCAM, MAP7, MBNL2, YAP1, FTL, RBM33, CDHR2, MYH9, BCLAF1, IFNGR1, GPCPD1, PARP4, RB1CC1, BCL2L1, MYO5B, FOXP1, NDFIP2, OCLN,
MACF1, LPP, SMURF1, JMJD1C, NCKAP5, RND3, PUM1, LAMC2, OARD1, CAMK2D, LRBA, NFKB1, ARHGAP5, ERC2, SRRM2, ADAMTS9, ARGLU1, MCU, SIK3, ANKRD17, ADAMTS17, CMPK1, SIPA1L2, STK24, MAP4K3,
IGF2BP2, VPS13C, APP, MYO10, KMT2E, FTH1, FHL2, CDCP1, FHIP1A, HUWE1, BAIAP2L1, ACSL5, MYO1E, TCF7L2, ST14, DUSP16, TC2N, MGAT5, MAP3K1, IQGAP1, UBAC2, ADAM10, SLTM, KDM2A, CERT1

Decreased expression (100):
- INTS6 (integrator complex subunit 6)
- SQSTM1 (sequestosome 1)
- HSPA5 (heat shock protein family A (Hsp70) member 5)
- STAT1 (signal transducer and activator of transcription 1)
- HSP90B1 (heat shock protein 90 beta family member 1)
- EGR1 (early growth response 1)
- NPSR1 (neuropeptide S receptor 1)
- RIGI (RNA sensor RIG-I)
- TPT1 (tumor protein, translationally-controlled 1)
- GMDS (GDP-mannose 4,6-dehydratase)
- ARHGAP26 (Rho GTPase activating protein 26)
- PTMA (prothymosin alpha)
- EFNB2 (ephrin B2)
- HCN1 (hyperpolarization activated cyclic nucleotide gated potassium channel 1)
- ANXA2 (annexin A2)
- CYP3A5 (cytochrome P450 family 3 subfamily A member 5)
- DDX60 (DExD/H-box helicase 60)
- PLSCR2 (phospholipid scramblase 2)
- RNF213 (ring finger protein 213)
- P4HB (prolyl 4-hydroxylase subunit beta)
- SSH2 (slingshot protein phosphatase 2)
- TNFRSF10B (TNF receptor superfamily member 10b)
- RRBP1 (ribosome binding protein 1)
- PRKCA (protein kinase C alpha)
- CALR (calreticulin)
- IRF1 (interferon regulatory factor 1)
- SCD (stearoyl-CoA desaturase)
- ZSWIM6 (zinc finger SWIM-type containing 6)
- RPL23 (ribosomal protein L23)
- TFRC (transferrin receptor)
- HM13 (histocompatibility minor 13)
- JUN (Jun proto-oncogene, AP-1 transcription factor subunit)
- CHST11 (carbohydrate sulfotransferase 11)
- MX1 (MX dynamin like GTPase 1)
- OAS2 (2'-5'-oligoadenylate synthetase 2)
- RPS3 (ribosomal protein S3)
- ZC3HAV1 (zinc finger CCCH-type containing, antiviral 1)
- DDX60L (DExD/H-box 60 like)
- MORF4L2 (mortality factor 4 like 2)
- LYZ (lysozyme)
- PKM (pyruvate kinase M1/2)
- ADIPOR2 (adiponectin receptor 2)
- ARHGEF38 (Rho guanine nucleotide exchange factor 38)
- UGDH (UDP-glucose 6-dehydrogenase)
- SEC31A (SEC31 homolog A, COPII component)
- ANKRD10 (ankyrin repeat domain 10)
- DDIT3 (DNA damage inducible transcript 3)
- RPS6 (ribosomal protein S6)
- RBM39 (RNA binding motif protein 39)
- RPLP1 (ribosomal protein lateral stalk subunit P1)
- LOC102724023 (glutamine amidotransferase class 1 domain containing 3B)
- DSCAML1 (DS cell adhesion molecule like 1)
- RPL35A (ribosomal protein L35a)
- TM4SF19 (transmembrane 4 L six family member 19)
- POF1B (POF1B actin binding protein)
- FBXO39 (F-box protein 39)
- DNAJC3 (DnaJ heat shock protein family (Hsp40) member C3)
- AREG (amphiregulin)
- RPL19 (ribosomal protein L19)
- ARL6IP1 (ARL6 interacting reticulophagy regulator 1)
- SLC16A3 (solute carrier family 16 member 3)
- HMGCS1 (3-hydroxy-3-methylglutaryl-CoA synthase 1)
- CSTPP1 (centriolar satellite-associated tubulin polyglutamylase complex regulator 1)
- UBAP2 (ubiquitin associated protein 2)
- LMAN1 (lectin, mannose binding 1)
- GRIN2B (glutamate ionotropic receptor NMDA type subunit 2B)
- AHNAK (AHNAK nucleoprotein)
- NABP1 (nucleic acid binding protein 1)
- SP100 (SP100 nuclear body protein)
- RTN3 (reticulon 3)
- XAF1 (XIAP associated factor 1)
- HDLBP (high density lipoprotein binding protein)
- TOP2A (DNA topoisomerase II alpha)
- MKI67 (marker of proliferation Ki-67)
- DNAJC15 (DnaJ heat shock protein family (Hsp40) member C15)
- SLC38A2 (solute carrier family 38 member 2)
- RAB7A (RAB7A, member RAS oncogene family)
- HLA-C (major histocompatibility complex, class I, C)
- GCC2 (GRIP and coiled-coil domain containing 2)
- ATP1B1 (ATPase Na+/K+ transporting subunit beta 1)
- RPS24 (ribosomal protein S24)
- TSHZ2 (teashirt zinc finger homeobox 2)
- NFAT5 (nuclear factor of activated T cells 5)
- DIAPH3 (diaphanous related formin 3)
- IER3 (immediate early response 3)
- NDRG1 (N-myc downstream regulated 1)
- SORBS1 (sorbin and SH3 domain containing 1)
- TMEM263 (transmembrane protein 263)
- NCOA3 (nuclear receptor coactivator 3)
- RPS8 (ribosomal protein S8)
- EPSTI1 (epithelial stromal interaction 1)
- MUC13 (mucin 13, cell surface associated)
- FBXO11 (F-box protein 11)
- UBR5 (ubiquitin protein ligase E3 component n-recognin 5)
- B3GALT5 (beta-1,3-galactosyltransferase 5)
- MX2 (MX dynamin like GTPase 2)
- PLIN2 (perilipin 2)
- SLC33A1 (solute carrier family 33 member 1)
- FUS (FUS DNA/RNA binding protein)
- PDLIM5 (PDZ and LIM domain 5)

Gene set: Hydroxyfasudil_COLO 205
Hydroxyfasudil perturbation in COLO 205 cell line (Tahoe Therapeutics)
